# BRD-K23478508_-666_MCF7_6.0_h_10.0_um

Organism: Homo sapiens
Source: Harmonizome dataset LINCS L1000 CMAP Signatures of Differentially Expressed Genes for Small Molecules
Set type: small molecule perturbation
Association: gene-small molecule associations by differential expression of gene following small molecule perturbation
Measurement: gene expression by L1000 assay

Increased expression (99):
- 1060P11.3
- ABCC5 (ATP binding cassette subfamily C member 5)
- ADM (adrenomedullin)
- ANXA3 (annexin A3)
- AREG (amphiregulin)
- ARPP19 (cAMP regulated phosphoprotein 19)
- ATF3 (activating transcription factor 3)
- ATP1B1 (ATPase Na+/K+ transporting subunit beta 1)
- ATP2B1 (ATPase plasma membrane Ca2+ transporting 1)
- BRD4 (bromodomain containing 4)
- BTG3 (BTG anti-proliferation factor 3)
- CCN1 (cellular communication network factor 1)
- CCNL1 (cyclin L1)
- CD36 (CD36 molecule (CD36 blood group))
- CDK17 (cyclin dependent kinase 17)
- CDKN1B (cyclin dependent kinase inhibitor 1B)
- CGA (glycoprotein hormones, alpha polypeptide)
- CHERP (calcium homeostasis endoplasmic reticulum protein)
- CLIC5 (CLIC family member 5)
- CXADR (CXADR cell adhesion molecule)
- CXCL8 (C-X-C motif chemokine ligand 8)
- CYP1B1 (cytochrome P450 family 1 subfamily B member 1)
- CYP51A1 (cytochrome P450 family 51 subfamily A member 1)
- DHCR7 (7-dehydrocholesterol reductase)
- DUSP1 (dual specificity phosphatase 1)
- DUSP4 (dual specificity phosphatase 4)
- EIF1 (eukaryotic translation initiation factor 1)
- ELF1 (E74 like ETS transcription factor 1)
- ETS2 (ETS proto-oncogene 2, transcription factor)
- FADS1 (fatty acid desaturase 1)
- FGF13 (fibroblast growth factor 13)
- FOS (Fos proto-oncogene, AP-1 transcription factor subunit)
- FOSB (FosB proto-oncogene, AP-1 transcription factor subunit)
- FOXO1 (forkhead box O1)
- GADD45B (growth arrest and DNA damage inducible beta)
- GPRC5A (G protein-coupled receptor class C group 5 member A)
- H1-2 (H1.2 linker histone, cluster member)
- H2BC5 (H2B clustered histone 5)
- HES1 (hes family bHLH transcription factor 1)
- HMGB2 (high mobility group box 2)
- HMGCS1 (3-hydroxy-3-methylglutaryl-CoA synthase 1)
- HSPA13 (heat shock protein family A (Hsp70) member 13)
- ID1 (inhibitor of DNA binding 1)
- IER2 (immediate early response 2)
- IER3 (immediate early response 3)
- IGFBP4 (insulin like growth factor binding protein 4)
- INSIG1 (insulin induced gene 1)
- JUN (Jun proto-oncogene, AP-1 transcription factor subunit)
- JUND (JunD proto-oncogene, AP-1 transcription factor subunit)
- KDM3A (lysine demethylase 3A)
- KLF10 (KLF transcription factor 10)
- KLF6 (KLF transcription factor 6)
- KLK11 (kallikrein related peptidase 11)
- KRT13 (keratin 13)
- KRT6B (keratin 6B)
- LAMP3 (lysosome associated membrane protein 3)
- LDLR (low density lipoprotein receptor)
- LPIN1 (lipin 1)
- MAFF (MAF bZIP transcription factor F)
- MCL1 (MCL1 apoptosis regulator, BCL2 family member)
- MGLL (monoglyceride lipase)
- MSMO1 (methylsterol monooxygenase 1)
- NCOA2 (nuclear receptor coactivator 2)
- NFKBIA (NFKB inhibitor alpha)
- NPC1 (NPC intracellular cholesterol transporter 1)
- NR4A1 (nuclear receptor subfamily 4 group A member 1)
- NR4A3 (nuclear receptor subfamily 4 group A member 3)
- NUP58 (nucleoporin 58)
- NXN (nucleoredoxin)
- POLR1D (RNA polymerase I and III subunit D)
- PPP1R15A (protein phosphatase 1 regulatory subunit 15A)
- RAPGEF2 (Rap guanine nucleotide exchange factor 2)
- RHOB (ras homolog family member B)
- SASH1 (SAM and SH3 domain containing 1)
- SC5D (sterol-C5-desaturase)
- SFRP1 (secreted frizzled related protein 1)
- SIK1 (salt inducible kinase 1)
- SINHCAF (SIN3-HDAC complex associated factor)
- SMAD7 (SMAD family member 7)
- SOX4 (SRY-box transcription factor 4)
- SPEN (spen family transcriptional repressor)
- STC1 (stanniocalcin 1)
- STOM (stomatin)
- TCF7L2 (transcription factor 7 like 2)
- TFAP2C (transcription factor AP-2 gamma)
- THBS1 (thrombospondin 1)
- THBS2 (thrombospondin 2)
- TIPARP (TCDD inducible poly(ADP-ribose) polymerase)
- TLE4 (TLE family member 4, transcriptional corepressor)
- TNFAIP3 (TNF alpha induced protein 3)
- TPM4 (tropomyosin 4)
- TSC22D2 (TSC22 domain family member 2)
- TUFT1 (tuftelin 1)
- WEE1 (WEE1 G2 checkpoint kinase)
- ZBED2 (zinc finger BED-type containing 2)
- ZBTB18 (zinc finger and BTB domain containing 18)
- ZFP36 (ZFP36 zinc finger CCCH-type)
- ZFP36L1 (ZFP36 like 1 zinc finger CCCH-type)
- ZMYM2 (zinc finger MYM-type containing 2)

Decreased expression (58):
TIMM9 PCYOX1L FBXO9 MAT2A CSTA GPX2 CP HSPA6 COG2 ACTN1 ATMIN CX3CR1 PFKP XBP1 EIF5 MSMB GJA1 NQO1 AKR1B1 OXA1L RNASET2 SRSF6 PWP1 MSLN CD44
TMCO6 CDC42BPA RAP2A FCGBP PTN CBR3 ANXA6 ELP1 NOL3 DNAJB2 SPDEF FAM107A MS4A6A NMRK1 CYP4B1 ACP6 CSK CANT1 POLG2 UTP14A SERPINA1 APPBP2 THYN1 ZNF32 NREP
HMGCS2 INTS3 HSPA1A C6orf62 DNAJB1 GALNT12 B3GNT1 TCN1
